# carboplatin DB00958 human GSE49577 sample 3176

Organism: Homo sapiens
Source: Enrichr library Drug Perturbations from GEO
Set type: genes differentially expressed after treatment with a drug or compound
Resource: http://www.ncbi.nlm.nih.gov/geo/

Up-regulated or higher (278):
TGFB3, TRIM31, WFDC9, TMEM209, OR2B2, SNHG1, MYC, ASB9, PLAAT4, FIGNL1, CHAMP1, PARM1, E2F5, HPDL, SNHG15, RENBP, MIR194-2, BEST1, PIWIL1, LCP1, SYBU, TIMELESS, TUBGCP4, FEN1, SMC3,
IL17RA, CRYAB, CLDN25, POLA2, UCHL1, HLA-DOA, RASD1, RIPK2, PIK3R3, RARRES1, ZNF667-AS1, SLC1A4, TMEM192, SLC22A14, HS6ST2-AS1, SNX19, MKX, ZNF761, TBC1D4, ZNF791, IL17RB, PLCL2, MARCKS, HLA-DQB1, HOXC8,
SORL1, BASP1, IGFBP2, SEL1L, PABPC4, SNORD52, CCL26, DKC1, NLRP2, AXIN2, GTPBP4, SUCLG2-DT, ASB16, CMSS1, RAB9BP1, EIF2B3, ERVMER34-1, RFPL1, ADAMTSL3, CDC42EP5, TRIP13, PLAT, NRTN, SEMA3F, GRM4,
NPY2R, CTPS1, EPDR1, TMEM62, EIF3H, UNC13B, KRTAP21-2, EEF1A2, NICOL1, SNORA18, CORO1A, PLGLB2, MELK, RHOU, MTARC1, SGCE, POLE2, MIR564, RMI2, CSPP1, SNORD56, OR13C3, NOD1, SNORA57, ABCB10,
MIR608, KGD4, MIR574, CLASRP, P2RX5, RCL1, A4GALT, SAMD9, LOC100996288, CENPV, RSL1D1, ZNF773, CLDN6, ME1, DNAJC9, PDCD2L, COL1A2, NUP160, RAD54L, MYOM2, AKIRIN2, RPL28, APOE, KRTAP6-3, CD83,
ATAD2, ATP2A1, KAT14, VPS33A, LOC101927166, FASTKD2, SKA3, PPAT, SNORD95, ABCA1, TOR1B, LTV1, CDK4, JPH1, RNGTT, ZNF841, CWC15, MLLT11, RNU4-2, RPP25, E2F2, RRM2, AP1S2, GPRIN3, NDUFAF2,
RAC3, EIF3I, LDHB, NUP107, PDGFRL, HACD1, BOLA2B, TFAP4, DDX21, FLRT3, CPNE3, IGFLR1, MCM10, PARP16, UBIAD1, MTHFD1L, GINS2, SNAR-A1, EPB41L2, PKDCC, SAC3D1, SNORD31, NFYC-AS1, SNHG5, PAGE5,
DMRT1, LIN28B, TSHZ1, FLVCR1-DT, TUBB2B, SNORA25, TMEM81, CHD1L, OR2T29, PPRC1, LYZL6, ENY2, RESF1, CYCSP52, RPL29, PAXIP1, TRIB3, BAG2, HTR1E, SNORA61, NRIP1, PPP3CB, CST2, SLC38A8, GFOD1,
NRROS, HLA-DPA1, LRPPRC, METTL18, TRIM58, PEG3, FILIP1, ZNF638, CEP152, PSAT1, HAS2-AS1, MCM2, NABP1, PRPS1, TOE1, CAMTA1, SEMA3A, NR1D2, SOWAHC, KRTAP19-6, HLA-DRA, TWNK, RRS1, ACAD8, HEATR1,
MMP1, TMEM123, DAP3, LYL1, CACNA1I, STK32B, KIF1A, SCARB1, SETD9, UHRF1, CCN2, PIDD1, PUM3, SPRYD4, MIR604, LONRF2, ZBTB24, PLEKHF1, C4A, TENT5A, RPL13, PRR23E, NEXN, PSMB5, CDT1,
THBS4, CFP, SPINDOC, EXOSC5, CXCL10, FAAP24, YEATS4, KLHL8, SOWAHA, LGALS2, TFF3, DEPTOR, CDK17, MIR1272, ALKBH3, SPON1, ADCY3, POGLUT3, GMPS, RAB40B, PRIM1, SH3BGRL2, CGB3, HCP5, DSCC1,
BTG1, ELAC1, GBP1

Down-regulated or lower (321):
ABCC3, ACTN1, ADM, AHNAK2, AKR1B10, AKR1B15, AKR1C3, ALDH3A1, ALKBH7, AMH, ANKDD1A, ANO1, ANXA1, ANXA13, ANXA9, AOPEP, APCDD1L, AQP5, ASAP3, ATOSB, ATP10B, ATP5PO, AURKA, BACE2, BCL3,
BOD1L1, BUB1, C18orf32, C19orf33, CA4, CA9, CACNA1E, CACNB3, CASTOR1, CAVIN3, CBS, CCDC191, CCL20, CCNB1, CCNF, CD9, CDC20, CDCA3, CDH11, CDKN3, CEACAM6, CEACAM7, CEBPA, CEMIP, CENPA,
CENPE, CFAP91, CFLAR, CLASP1, CLDN15, CLDN22, CLIC3, CLIC5, CLMB, CMBL, COL13A1, COL16A1, COL23A1, COMP, COQ8B, COXFA4L2, CRABP1, CREB3L2, CRIP1, CRIP2, CRP, CRTAC1, CST6, CSTB, CTAG2,
CTSE, CXADR, CXCL1, CXCL2, CXCL5, CXCL6, CXXC5, CYP27A1, CYP3A5, CYSRT1, DAAM1, DAPL1, DEDD2, DEGS2, DHDH, DLGAP5, DNAJB13, DOHH, DPYSL2, DPYSL3, DSC2, DTX3L, DUSP6, DUSP8, ECT2,
EDN1, EFHC2, EFNA1, EIF5A, EMILIN2, ENDOV, ENO2, EPHB3, EPSTI1, ERO1A, EVL, FAM107A, FAM162A, FAM178B, FAM43A, FGFBP1, FLNC, FOS, FOXQ1, FUT8-AS1, GAL3ST1, GALNT18, GAS2L3, GAS6, GBE1,
GDPD2, GFUS, GK5, GLRX, GMPR, GPC1, GPC4, GPD1, GPT, GRN, H2AC18, H2AC19, H2AC20, H2AC6, H2BC11, H2BC21, H2BC5, H3C10, HAPLN3, HECA, HES1, HOXA13, HOXD3, HSPA5, ID1,
ID2, IER3, IER3IP1, IFI27L2, IFI6, IFITM2, IFT172, IGFBP3, IGFBP6, IQCN, ITGA2, JMJD7-PLA2G4B, KCTD18, KIF14, KIF20A, KNSTRN, KRCC1, KRT17, KRT6A, KRT6C, KRT7, LGALS9, LINGO4, LMNA, LMO4,
LOC100505715, LOC148696, LOC283070, LRRC31, LRRC75B, LYRM9, MACF1, MAFB, MAMDC4, MAP3K7CL, MBD1, MCU, MED15, MEX3C, MGLL, MIR614, MMP10, MOGAT1, MPND, MRM3, MRPS6, MT1X, MTMR11, MUC17, MX1,
MYL9, MYO5B, MYORG, NEU4, NEURL1B, NLGN1, NME5, NOSTRIN, NTF3, NUPR1, NYNRIN, ODAM, PAQR8, PCDHA11, PDIA4, PDIA5, PDLIM3, PDZK1IP1, PEPD, PIM1, PINK1, PITX3, PPFIA4, PRODH, PROM2,
PROS1, PRR11, PRSS3, PTGDS, PTMA, PTN, PTPRM, PTTG1, PTTG1IP, PTTG3P, RAB11FIP4, RAB25, RAC2, REEP1, REG4, RGL4, RIPOR1, RNA28S5, RNASE1, RNU2-1, ROCK1P1, RPS28, RRBP1, RSPH1, RUMY4,
S100A4, S100A7, S100A8, S100A9, S1PR3, SACK1D, SACK1E, SATB1, SEC14L2, SEC61B, SELENBP1, SEMA3C, SERPINA3, SERPINA5, SERPINB5, SH3TC1, SLC23A3, SLC37A1, SLC52A3, SLC6A14, SNORA69, SNORD11, SNW1, SOCS6, SOX15,
SPINT1, SPP1, SPRR1A, SPRR1B, SPRR3, STAT6, STK38, STRN3, SUGCT, SUPT7L, SYT17, TGFBI, TIPE1, TLDC2, TLR5, TM4SF4, TM4SF5, TMEM39A, TMEM45A, TMEM74B, TMT1A, TNFRSF11B, TOP2A, TP53INP1, TP53INP2,
TPGS2, TPX2, TRAPPC8, TRIM2, TRIM29, TUBB6, TXNL1, UBXN6, UNC13D, UNC5B, VNN1, VSIG2, WAS, WT1-AS, XDH, YES1, ZBTB46, ZBTB7C, ZC3H12A, ZDHHC14, ZFP36L1

Study: GSE49577
